Organism: Mus musculus
Source: KEA3, kinase perturbations GEO library
Content: genes that change after a single kinase is perturbed (GEO study)

Genes (359):
1110038B12Rik, Carnmt1, 2500002B13Rik, Rtraf, 4930579G24Rik, 9430025N12Rik, Abcc4, Abcd3, Acvr2a, Adam9, AF067061, Aimp1, Ajuba, Akap8, Akr1b1, Amotl2, Ampd2, Ankrd13a, Ankrd28, Anp32a, Apex1, Arfip1, Asns, Atp11b, Atp5pd,
Atp5pf, Atp5po, Atp6ap2, Atp6v1f, AU018091, B230337E12Rik, B2m, Baz2a, BC080696, Bex1, Birc5, Bnip3l, Btf3, Bud31, Cip2a, Cacybp, Calm1, Calm2, Cbfb, Ccdc43, Cdc5l, Cdh1, Cdk2ap1, Cdkn1b, Cfdp1,
Chordc1, Ciao2a, Cks2, Cldn12, Clk1, Cnot4, Cnot7, Cobl, Commd10, Cox5a, Cpsf7, Crabp1, Cripto, Csnk2b, Ctcf, Cth, Ctnnal1, Ctps1, Cyb5a, Cyc1, Dbf4, Dctpp1, Dek, Dnaja1, Dnajb9,
Dnajc15, Dusp1, Dync1i2, Dynlrb1, E430010N07Rik, Ect2, Eef1b2, Egr1, Eif1a, Epb41l4a, Epc2, Ephx2, Eras, Erdr1x, Erh, Evi5, Ezh2, Faim, Fmnl2, Frg1, Fubp3, Fxyd6, Fyttd1, Gadd45a, Gdf3,
Gm10269, Gm11847, Gm12191, Gm14434, Meioc, Ubb-ps, GM19586, GM20249, Tcstv2c, Gm2710, Gm3150, GM3601, Eif1ad6, Alyreffm10, Gm4596, GM6453, Gm6788, Mymx, Eif1ad8, Gng5, Gpbp1, Gpbp1l1, Gpc4, Grb10, Grpel1,
Gsk3b, Gsta4, Gtf2a2, H2az1, Hacd3, Haus3, Hells, Hikeshi, Hint2, Hk2, Hmces, Hmga2, Hmgb1, Hmgb2, Hmgn2-ps1, Hnrnpa0, Hnrnpa3, Hnrnph1, Hnrnpul1, Hspe1, Id2, Ifi30, Ifitm1, Ifitm2, Isg20l2,
Ivns1abp, Jpt2, Kdm2b, Klf4, Kpna2, Larp1, Lefty2, Lgals1, LHFP, Llph, LOC100044627, LOC100045848, LOC100504949, LOC100505062, LOC106740, Lsm5, Luc7l3, Ly75, Lyplal1, Lyrm4, Macroh2a2, Mael, Magoh, Malat1, Malsu1,
Mb21d2, Mcl1, Mcts1, Mdc1, Metap1, Mex3b, Morc1, Mtf2, Mylpf, Naa20, Nanog, Nap1l4, Ncam1, Ndufa2, Ndufa3, Ndufaf2, Ndufb5, Ndufc1, Nedd8, Nlk, Nnt, Noct, Nr0b1, Ca2, Nucleolin,
Nudt4, Ooep, Pacsin2, Paip2, Pam16, Pawr, Pcbp2, Pcnp, Pdcd4, Pdgfc, Pdpk1, Pebp1, Pfas, Pgrmc1, Phf13, Phlda2, Phpt1, Picalm, Pim1, Pim2, Pim3, Plcb3, Plekhf2, Plrg1, Pnp,
Polr2h, Polr2i, Ppig, Ppil4, Ppp1ca, Ppp1r12a, Ppp2r2a, Ppp2r5a, Prim1, Pros1, Prps1, Prps1l3, Psenen, Psip1, Psmb7, Psmc4, Psmd8, Pttg1ip, Rapgef2, Rbm7, Rbms1, Rbpj, Rere, Rexo4, Rfc4,
Rgs19, Rhpn2, Rnd3, Rpl15, Rpl22l1, Rpl31, Rpl35a, Rpl38, Rpl39-ps1, Rpl39l, Rpl4, Rpl9, Rps12, Rps20, Rps27a, Rps27l, Rsl1d1, Sdhd, Sem1, Serbp1, Sfxn3, Sgf29, Sgk1, Sgo2a, Sinhcaf,
Slbp, Slc25a20, Slc2a1, Slc38a4, Slc71a2, Slc7a3, Smc4, Smim14, Smim15, Smtnl2, Snhg6, Snrnp27, Snrpb2, Snrpd1, Snrpf, Socs3, Sod2, Sox2, Spink1, Spp1, Spry2, Srpk1, Srsf3, Srsf6, Stmn1,
Stmn2, Swi5, Tab2, Tab3, Taf5, Tasor, Tceal9, Tcfl5, Tent4b, Tet2, Tex10, Tex30, Thbs1, Thumpd1, Tma7, Tmem126a, Tmem256, Tmem64, Tmsb4x, Trappc2l, Tsc22d1, Fam98a, Tuba1a, Tubb2a, Tubb2b,
Txlng, Uba3, Ube2a, Ube2c, Ube2e1, Ube2q2, Ubqln4, Uchl3, Uqcrb, Uqcrh, Urod, Usp17la, Usp9x, Uxt, Vasp, Wasf1, Wtap, Yipf5, Zbtb11, Zbtb44, Zcchc8, Zdbf2, Zfp280b, Zfp317, Zfp36l1,
Zfp57, Zfp600, Zfp936, Zfp960, Zic2, Zic3, Zmym1, Zfp423, Zscan4a

Set: GSK3B KO MOUSE GSE27395 SAMPLE 1806
